Set: A549 EED226 100NM 72H
Species: Homo sapiens
Database: Enrichr library Sciplex Drug Perturbation Signatures 2025
Set type: genes differentially expressed after treatment with a drug or compound
Resource: https://jaspar.elixir.no/

Up-regulated or higher (499):
ARHGAP42 SMURF2 MGLL MTMR12 SLC33A1 ITCH SCAP PTK2 PIAS1 DENND5B AMIGO2 BCAR3 RAVER2 MLPH NBEA AGFG1 SLC25A32 KMT2C PAPPA CXADR CCDC14 PAPSS2 TBL1X DLG1 PTPRM
COL5A2 ARHGEF12 CNTLN B4GALT1 CSNK1A1 KLF6 DIS3L MAML2 FN1 GGT7 MARCHF7 FILIP1 YWHAQ NR4A2 FOSL1 TNS3 EIF3A AVPI1 CFAP44 SMARCA1 ARF4 STAU1 ARHGAP32 SYT1 ARB2A
GATAD2B WDR59 UBR3 FMNL2 ENOSF1 PIK3C2A AGAP1 RPS6KA3 RRAS2 LONRF2 RABGAP1 MYO1E TFPI SLC38A2 TRPC1 SFSWAP RBM10 TMEM44 THSD7A IGFBP3 AK3 RFX3 LTBP1 WDR33 PDE10A
WDR70 TACC1 VRK2 ERBB3 CPLANE1 PLCB1 DNMBP SMG6 ZNF207 ATG14 NBAS STAT3 CDK19 PRKRIP1 RAP1GAP2 CNTNAP3B GALNT15 MAGI2 CTSL ALDH3A2 TLN2 INTS10 SGMS1 IST1 CACNA2D1
MYO10 APBB2 MDM2 SPAG9 TPM1 FLOT2 PER2 KYNU STXBP5 ST6GAL2 TTC6 TMEM41B PRTG ADNP TMCC1 TJP1 TBC1D8 EXT1 SRGAP1 MIA3 PKP4 APOO SOS2 KDM4C RERE
TARBP1 NECTIN2 FRMD3 GON4L IP6K2 IQCK KIFC3 TMC7 ELL2 STAT6 ARL3 ATXN3 RPL37A TMEM156 RASSF3 LPAR1 HMGCS1 ZSWIM5 RNF38 PRKCA KIAA1671 ADAMTS10 NOVA1 TMEM87A NR1D2
PTBP3 KIAA1958 RAB2A ZSWIM6 KDM5A BCAS1 USP53 VGLL4 TNS4 RBMS2 ALG13 ESYT2 FBXL20 DAPK1 SUMF2 MAGED1 SIDT1 ARF1 CATSPERB PLOD2 WDR35 DPP8 TANC2 ARIH1 NUDT19
GTF2IRD2B TMTC2 MSI2 TLE1 ATL2 ITFG1 SLC38A1 CSTPP1 NRG1 COL4A3 ITGA3 LSM14A ACBD3 NCEH1 BTBD9 CFH DOCK5 ARID1B RASA2 RAB1A LIMCH1 GALNT10 LINGO2 ZCCHC7 MYO9A
THSD4 CACNB2 FCGBP DUSP16 CAMK1D CPEB4 TRIP4 EZR LRRFIP1 STIM1 ARFGEF3 KRIT1 RABEP2 MAP4K3 ANO10 ITFG2 LDLRAD4 PPP1R21 TMOD3 VCL SEC24A NT5C2 RPL13A SOX4 RPS5
ZNF254 SLC35F3 SEMA3C FOXK1 SPATS2 ABCC4 EPB41 PLCB4 COL4A5 WSB1 TMSB10 MAP3K8 FGA PLPP3 LOC102724023 NOSTRIN MON2 APPL2 RRP7A USP34 FAM13A GPCPD1 PPP2R2A TLE5 UTY
ZBTB4 NFAT5 TP63 NANS TNFRSF10D SH3RF1 MAP4 USP24 SAMD4B PLCH1 MAML3 KPNA1 MIPOL1 SLC4A7 NCOA1 PRKD2 DOCK1 ATOSA SECISBP2 MYOF ARL5B UTRN TGFBR2 PAIP2 SLC38A9
WDR72 NLK ATP9A STOM SEC31A FA2H PLAUR PSD3 DSTN RAB5A EDN1 SRSF4 ZNF518A AKAP12 CPEB3 GALM PTGS2 NSMAF ANKRD28 MGA ATE1 ZNF33A CERS6 LPGAT1 DUSP5
CALU ZBTB20 P4HB SLC16A4 PIBF1 DYNC1LI2 HDAC4 GIGYF2 SLC44A1 MICU2 ZNF644 PCBP2 SHLD1 FGB SMU1 CACNA1D RHPN2 ADD3 FAM107B NR4A3 ATP2A2 BNIP3L WDPCP ARHGEF28 PTPRA
RNF217 MORF4L2 CDR2L EFNA5 ARHGEF11 SYT17 ANK3 UNC13B NFIA EXOC6B USP8 LONP2 CDK13 BBS4 MYDGF RICTOR HDAC9 AHCYL2 C2CD5 ZNF638 XRN1 CDK12 RIOK3 C1RL ZNF33B
MTSS1 RORA LRMDA ABHD3 TRIM66 PHLPP1 FAM177A1 IQCJ-SCHIP1 WWP1 KLHDC10 BIRC6 PPP1CB BPTF PDLIM5 GCNT2 TMEM65 FNDC3B ANKRD44 PLS3 ETFA IL18 MCU FAM168B TRIP11 TBC1D15
TNRC6A EMP1 IGF2BP2 IBTK CYP3A5 WWC1 ELMO1 P3H2 CYB5B PDE3A ARHGAP18 CP TM4SF1 CRIM1 ERRFI1 MUC5B TRA2A MYH9 VPS51 RPL15 IMMT ABCC3 PTBP2 DGKD HM13
ATG5 KMT5B DCDC2 EPS8 PDSS2 PATJ TSPAN14 CORO1C AIG1 MLLT3 UEVLD DUSP4 CLMN PDGFD MAST4 PDE4D EML4 NUAK1 ARHGAP17 C1S RPS23 MBNL2 UGGT2 OSMR CD55
CARS1 ATXN7 ELF2 AP1G1 RIN2 RNF115 EHBP1 ANTXR1 HDLBP DYNC2LI1 CDC27 BCAS3 AKT3 TMEM165 ARHGAP26 CDC73 TMEM263 PDXK NR4A1 BCL2L1 GLIS3 PTGES2 RAB6A TXNRD1 SUCLG2
LGR4 SEPTIN10 SVIL LTBR DCUN1D4 TM4SF20 SCFD1 MEF2D ETF1 PCNX2 FCHSD2 DSTYK RALY MACF1 AXL GPRC5A GLG1 PARD3B USP33 CNNM2 COA1 PLEKHA5 UBE2D3 C5 PPP3CA
TTC28 DNAH14 KDM6A STX5 CSGALNACT1 SPNS1 HOMER2 RNF19A GOLM2 GFPT1 SEC24D SRPK2 FOSB RPLP2 ZNF609 SUMF1 BICC1 INVS CYP24A1 LATS2 MUC5AC AGR2 TPM4 CRADD

Down-regulated or lower (499):
RBM15, SUPT16H, BRIP1, CST3, AFF4, PPP1R12A, EPHX1, ZBTB38, MCM6, UBR4, CCT6A, DLGAP3, SMC4, VPS13C, SPTBN1, UBR2, SH3KBP1, TULP4, MEIS2, PTPRS, MCM8, UBC, SLC31A1, PUM2, MGST1,
INPP4A, GALNT1, TEAD1, B4GALT5, HIF1A, WDR62, DCTN2, ADAM10, TPI1, ATRX, UBE2E2, MED13L, SQSTM1, EEIG1, VWA8, SPPL2A, SEPTIN9, RREB1, POLK, RPS2, CPPED1, SDHB, THRA, PHF20, PTPN12,
ZNRF3, IGF2BP3, KIF18A, AKR1C3, UBR5, PTP4A2, FAM135A, CAVIN1, RSPO3, MYH10, MTHFD1, LRP8, CAPNS1, DYNC1H1, CTSD, CXXC1, RBM25, PSME4, MAPKAP1, KPNB1, SEC11A, HSP90AA1, ANKRD11, CLTC, KPNA2,
RBL1, DHDDS, ZFHX3, COP1, TBC1D14, SLTM, CTSA, KIF18B, FAT1, AGPS, ATP1B3, DDX46, HNRNPUL1, RPL27, DIAPH3, PRDX1, DIAPH2, EIF4EBP1, GPAT3, LHFPL2, EIF5AL1, SHTN1, NME7, FBXW2, ASCC1,
LITAF, HMMR, VCP, SSH2, LRP11, FUT8, PKM, GANAB, KTN1, SNRPG, GCFC2, ASPM, PAFAH1B1, KRT81, SNRPB, GPC6, EIF4G1, TUBA1B, SFTPA2, CEACAM6, POLR1A, PGRMC2, E2F3, FSD1L, ARHGAP35,
PRR11, HSPG2, RBM47, UTP20, KANK1, RABEP1, AAK1, MRPL13, GOLGA4, BAZ1B, SLC12A2, TMBIM6, MTHFD1L, SLC22A3, ATXN7L1, KIF21A, ZC3H3, KIF13B, SUPT6H, NR3C1, CDK6, MPG, C1QBP, FANCI, RPL19,
UIMC1, ACTG1, GPX2, HACD3, JMJD1C, CCND1, REV3L, NRIP1, LARP1, VEZT, NTS, LOC112694756, TPT1, TMEM181, TRAPPC12, LRP10, ABCC1, KIRREL3, POLR2L, FAM13B, EEA1, TANC1, PSPH, DDX50, CNOT10,
MKI67, LAMB1, SHCBP1, SSBP1, AP1S3, ZNF367, DDX6, SCD, SIPA1L3, AGO2, ACTN1, SMC3, CCDC47, AOPEP, SPECC1, CDCA2, DNAJC5, RBL2, AKR1C1, PACSIN2, CENPP, CUL3, CAAP1, ARL15, LMNA,
OPA3, ASH1L, ALDH1A1, EIF3I, BRAF, COX8A, PROC, KCNH8, GPS2, CD63, RPLP1, PARN, POTEF, RPL10A, R3HDM1, ZKSCAN1, EXOG, HNRNPU, HIBADH, RNF216, HSF1, PRRC2C, DEK, TAOK1, POLA1,
KRT8, FYB1, FASN, TSEN2, PRKDC, PDZD8, UGGT1, RHOQ, SEPTIN7, FTL, RTN3, RAD51B, PLD5, UGP2, NCAPD2, RPL11, DESI2, PLA2G4A, TKT, CREBBP, CCNI, TOP2A, CENPB, ENO1, CPLX2,
NUCB1, CIP2A, MARK2, ARHGAP11B, CCDC88A, KRT7, MTUS1, RAD21, SLC3A2, FANCM, TAPT1, RPL37, UBE2D2, PTTG1IP, LARP4B, GNPDA1, KNTC1, MYADM, CHD8, RABGAP1L, YWHAE, BLVRB, ABCC2, CUEDC1, SMG1,
NPAS2, GSTCD, SLCO3A1, FANCD2, ABTB2, SLC38A10, HECTD1, CLU, RPL29, SF3B2, ACAP2, ST3GAL2, AP2A2, CD151, MYO19, GAPDH, ANXA2, TPR, EPB41L1, SPIDR, RAPH1, MAP2K2, TRIP12, SNRNP200, FGD6,
KMT2E, CCT3, CHD1L, TGFBR3, RPH3AL, KIF20B, BSG, BRCA1, SCN9A, ATAD2, MLEC, DAG1, CDK5RAP2, TPX2, EXOC4, COPB1, ABLIM1, DBF4B, CTBP2, WWOX, MICAL3, KDM3B, PCDH9, GRAMD1A, AKR1C2,
SERPINA2, CELF1, SLC25A2, SMURF1, MIS18BP1, PTMS, TOB1, NSMCE2, UBAP1, TMEM120B, ASAP2, NRCAM, LRIF1, CNNM1, SET, TMEM164, ANKRD17, MICU3, RPS6, CALD1, S100A10, ATP5MC1, NOTCH3, ARID4B, KRT18,
LIN52, HELLS, NUP98, RBM4, LDHA, RASEF, OGFOD1, NDUFAF6, BMPR1A, CERT1, UGDH, LURAP1L, PCM1, ALDH3A1, TBCD, KATNBL1, CENPF, ITGA2, LPIN1, ARHGAP24, CENPE, PLEC, NDUFS6, NAA15, TIMM50,
CRTC3, NR6A1, DGKG, NAP1L1, ERC1, TRIM37, RAB10, PTPRJ, BRD4, PUS7, FLNA, USP32, JPT1, NFE2L2, RPL35, CRK, PSME3, HSP90B1, GSPT1, SKP1, RFX7, ACACA, FTH1, GPATCH2, ITGB5,
FOXK2, NQO1, TOP3A, MED13, SMAD6, XPO1, UVRAG, KNL1, SYNCRIP, SLC20A1, RCOR1, ENAH, NSD2, CALR, CANX, UBTF, PRC1, CLIP2, OPN3, DDX56, WWTR1, ASPH, NT5DC1, STK39, HSP90AB1,
KANSL1, TBC1D5, MMS22L, VDAC2, RARB, SLMAP, SOCS6, CDKAL1, PA2G4, MZT2A, SETBP1, ITGA6, WDHD1, PTCD3, NEDD4, CA12, UBL4A, RAPGEF1, BCAP31, VMP1, TRIO, FADS2, PDIA6, TNRC18, TCF20,
PFN1, AKR1B10, OSGIN2, CUX1, SERBP1, PLCL2, ARL4C, CMIP, TFDP2, EARS2, RBBP8, CBX5, HACD2, SETD2, ATP1B1, PMEPA1, AKAP1, DHRS3, SAE1, CLPTM1, SFXN5, UBE2R2, NFIB, MAP7, DENND4C,
TTC17, CKAP4, GPATCH8, CLYBL, CEBPZOS, ABI2, KPNA6, RPL30, YWHAB, PSMB7, SLC6A6, PCDHB16, HNRNPC, ACTN4, AKR1B1, PPP2R5E, SLC39A10, HUWE1, RAD18, S100A6, CPT1A, MSRB3, RBFOX3, DHX57
